# MGS594 Human myotube TNF alpha plus IL 1 beta stimulation v healthy E-MEXP-3761

Organism: Homo sapiens
Source: Enrichr library SysMyo Muscle Gene Sets
Set type: genes differentially expressed in disease samples or models against controls
Resource: http://sys-myo.rhcloud.com/

Down-regulated or lower (200):
SIRPA SOD2 BTN3A2 PTGES HTATIP2 ATP13A3 PTGFR CSF3 CCL20 SDC4 MMP12 CXCL3 G0S2 CXCL8 GCH1 SOX5 GLIS3 HLA-E SLC2A1 TBC1D9 CH25H RHOG ENC1 BIRC3 ZNF395
CD82 IRF1 ERO1B ABCC1 FCAMR TMEM178B TNFRSF1B TAP1 PSMB8 RHOU NMI TMEM45A IER3 XAF1 DNER NGF SUSD6 C6orf132 SLCO4A1 TNC RSPO3 IFNAR1 AQP9 DTX3L PFKP
BMP2 MEIS1 CYP1B1 ELF3 HLA-C MT1HL1 NR3C1 FILIP1L HERC6 EIF1B ICAM1 NFKB1 DENND5A SLC16A6 CLDN1 ABL1 TNFAIP8 AK4 ROBO1 BTN3A3 C5orf15 TNFRSF9 RELB PIM2 LEP
TRAF3 GFPT2 SLC7A7 SAT1 CXCL6 TNFSF9 DNAJA1 PFKFB3 GSAP ESM1 MIR155HG DLGAP1-AS1 HECW2 PGK1 AC004906.3 LYN C1S PARP12 BTG3 DAXX RASSF5 CCL8 ARL6 COL7A1 MT4
ITGA1 C3AR1 TFPI2 ERAP1 STEAP2 MAOB CXCL1 EDNRB PAPLN IL23A DDX60 EGLN3 CCL5 CIART CTSS HMGN2P46 IRAK2 RP11-500C11.3 MAFF APOL2 FAM117A CTSH ABTB3 SLC22A4 BMAL2
TNFSF15 ST3GAL4 CX3CL1 IFI44L LIF IL15 SLC39A8 HCK TNFAIP6 CSF2 MMP3 MX1 NFKBIZ SLC43A2 PDGFRL IFI35 LGALS3 IL1A WTAP GBP1 SLCO3A1 LHFPL6 GPD2 CBR3 IL1B
STEAP3 SLC2A6 COXFA4L3 MSX2 RERG CALHM6 RBM47 IRAK3 ALKAL2 TNFRSF14 FRK PSMB9 PDLIM1 LRMDA HS3ST3B1 CGNL1 CCNA1 IFI27 LAMB3 GPR84 HSD11B1 WASF3 RIPK2 KYNU C3
WDR54 RAB38 NFKBIA CD47 RASD1 IFNGR1 PMAIP1 IFNGR2 SLC39A14 CXCL2 PLPP3 IL15RA EBI3 CCL4 SQOR METRNL AKR1B1 WNT5A CHST11 TMEM165 PSME1 CXCL5 TLR2 BDKRB1 NR4A2

Study: E-MEXP-3761
